Organism: Homo sapiens
Source: Enrichr library LINCS L1000 Chem Pert
Set type: genes differentially expressed after treatment with a drug or compound
Resource: https://clue.io/

Up-regulated or higher (181):
ABCA1, ABCB8, ABCC6, ABCE1, ABL1, ACSF2, ACTB, ADAP1, ADCYAP1, ADH5, AGPAT3, AGPAT5, AKIRIN2-AS1, AKR1C2, AKR1C3, AKR7A2, AKT1, ALDH1B1, ALDH3B1, ANKRD12, ANXA2P1, ANXA2P2, ARHGAP22, ARPP19, BIRC2,
BLCAP, BLNK, BLOC1S1, C21orf91, C2CD2L, C5, CAPN1, CASP6, CCKBR, CCL22, CCNA2, CD59, CD81, CDH4, CDK10, CDKN2D, CEP57, CEP68, CFH, CGREF1, CHD5, CLASP2, CLCN7, CLEC4A, CLU,
CNDP2, CNTNAP2, COPS8, CPN2, CRHR2, CRK, CRYZ, CUL5, CYP1A2, CYP2A7P1, CYTH2, DCLK1, DDR2, DICER1, DKFZP434A062, DLGAP1, DNAH9, DNMT3L, DR1, DSG2, DST, DTNA, DYNC1LI2, ECEL1, EID1,
EIF3A, ELP4, ENSA, EPM2A, ERBB2, ERG28, ESR1, ETV2, FBXO24, FMO5, FRS2, GNAT1, GOLGA2, GPER1, GPX3, GTF2H3, HAVCR1, HESX1, HIGD1B, HIGD2A, HSPH1, HUS1, IDUA, IFT122, IGF2R,
IGFALS, IGFBP1, IGHM, IL17RC, IQGAP1, ITCH, ITGB1, KCNK5, KLHL21, LHCGR, LOC145678, MACF1, MAP2K2, MBNL1, MEIS3P1, MELK, MIA2, MPP3, MT1G, MTMR7, MYDGF, NBR1, NCR3, NMRK1, NPEPL1,
NQO2, NRG1, PAGR1, PEA15, PKLR, PKP3, PLPBP, PLSCR2, PLVAP, PLXNA1, PLXNB1, PODXL, PPIG, PPP1R17, PPP2R5D, PTN, QKI, RASGRF1, RBMS1, RC3H2, REEP4, RFPL2, RIMS2, RNASEH2A, RPA1,
RPL18, SCYL3, SKA1, SLC29A1, SLC30A10, SLC38A6, SLC3A2, SOD2, SOX11, SPACA9, SPINK2, SPPL2B, SRC, SRPK3, STIMATE, SYNE2, SYNRG, TADA3, TG, TLCD3A, TM4SF1, TP53BP1, TRIM13, TRIM38, UGDH,
VCAM1, ZC3H7B, ZWILCH, ZWINT, ZXDB, ZXDC

Down-regulated or lower (123):
- GRM8 (glutamate metabotropic receptor 8)
- ARF1 (ARF GTPase 1)
- APOOL (apolipoprotein O like)
- ASTN1 (astrotactin 1)
- DNAJC12 (DnaJ heat shock protein family (Hsp40) member C12)
- APOBEC1 (apolipoprotein B mRNA editing enzyme catalytic subunit 1)
- DOP1A (DOP1 leucine zipper like protein A)
- HCN2 (hyperpolarization activated cyclic nucleotide gated potassium and sodium channel 2)
- PVR (PVR cell adhesion molecule)
- CACFD1 (calcium channel flower domain containing 1)
- ST3GAL5 (ST3 beta-galactoside alpha-2,3-sialyltransferase 5)
- BFAR (bifunctional apoptosis regulator)
- H3-3B (H3.3 histone B)
- B4GALT7 (beta-1,4-galactosyltransferase 7)
- FOLH1 (folate hydrolase 1)
- PAICS (phosphoribosylaminoimidazole carboxylase and phosphoribosylaminoimidazolesuccinocarboxamide synthase)
- FTCD (formimidoyltransferase cyclodeaminase)
- DYRK1B (dual specificity tyrosine phosphorylation regulated kinase 1B)
- ZSCAN12 (zinc finger and SCAN domain containing 12)
- ABCA7 (ATP binding cassette subfamily A member 7)
- TNIP1 (TNFAIP3 interacting protein 1)
- NALF2 (NALCN channel auxiliary factor 2)
- GPC4 (glypican 4)
- PRLH (prolactin releasing hormone)
- ARHGAP35 (Rho GTPase activating protein 35)
- APBA2 (amyloid beta precursor protein binding family A member 2)
- GFER (growth factor, augmenter of liver regeneration)
- NTRK2 (neurotrophic receptor tyrosine kinase 2)
- PLK1 (polo like kinase 1)
- ACOT7 (acyl-CoA thioesterase 7)
- CD86 (CD86 molecule)
- MACF1 (microtubule actin crosslinking factor 1)
- ADH5 (alcohol dehydrogenase 5 (class III), chi polypeptide)
- ATG2B (autophagy related 2B)
- ASIC4 (acid sensing ion channel subunit family member 4)
- ASGR2 (asialoglycoprotein receptor 2)
- CDC25A (cell division cycle 25A)
- APC2 (APC regulator of Wnt signaling pathway 2)
- DPP6 (dipeptidyl peptidase like 6)
- DNAJC4 (DnaJ heat shock protein family (Hsp40) member C4)
- AGTR2 (angiotensin II receptor type 2)
- RFX5 (regulatory factor X5)
- EIF4EBP1 (eukaryotic translation initiation factor 4E binding protein 1)
- AGFG1 (ArfGAP with FG repeats 1)
- GUCY1A2 (guanylate cyclase 1 soluble subunit alpha 2)
- ANXA2P3 (annexin A2 pseudogene 3)
- C2CD5 (C2 calcium dependent domain containing 5)
- BCL6 (BCL6 transcription repressor)
- POP4 (POP4 ribonuclease P/MRP subunit)
- SMNDC1 (survival motor neuron domain containing 1)
- CHI3L1 (chitinase 3 like 1)
- ADRB3 (adrenoceptor beta 3)
- GABBR1 (gamma-aminobutyric acid type B receptor subunit 1)
- ASS1 (argininosuccinate synthase 1)
- DDX19A (DEAD-box helicase 19A)
- TRIB1 (tribbles pseudokinase 1)
- NRAS (NRAS proto-oncogene, GTPase)
- ARL6IP4 (ARF like GTPase 6 interacting protein 4)
- BGN (biglycan)
- FGF2 (fibroblast growth factor 2)
- RAB3GAP1 (RAB3 GTPase activating protein catalytic subunit 1)
- HEMK1 (HemK methyltransferase 1, mitochondrial release factors N(5)-glutamine)
- ATXN2L (ataxin 2 like)
- ATP2A3 (ATPase sarcoplasmic/endoplasmic reticulum Ca2+ transporting 3)
- ARFIP1 (ARF interacting protein 1)
- CHRNA5 (cholinergic receptor nicotinic alpha 5 subunit)
- GATA3 (GATA binding protein 3)
- DICER1 (dicer 1, ribonuclease III)
- WNT6 (Wnt family member 6)
- DENND3 (DENN domain containing 3)
- HLTF (helicase like transcription factor)
- RAB27A (RAB27A, member RAS oncogene family)
- CDC40 (cell division cycle 40)
- AGBL5 (AGBL carboxypeptidase 5)
- GABRQ (gamma-aminobutyric acid type A receptor subunit theta)
- ZMYM2 (zinc finger MYM-type containing 2)
- ATP2C1 (ATPase secretory pathway Ca2+ transporting 1)
- GRIA3 (glutamate ionotropic receptor AMPA type subunit 3)
- POLD4 (DNA polymerase delta 4, accessory subunit)
- TOR1A (torsin family 1 member A)
- GFRA3 (GDNF family receptor alpha 3)
- CHMP6 (charged multivesicular body protein 6)
- HLA-DRA (major histocompatibility complex, class II, DR alpha)
- ADAM22 (ADAM metallopeptidase domain 22)
- H6PD (hexose-6-phosphate dehydrogenase/glucose 1-dehydrogenase)
- GABRG2 (gamma-aminobutyric acid type A receptor subunit gamma2)
- CLIC3 (CLIC family member 3)
- FCGR2C (Fc gamma receptor IIc (gene/pseudogene))
- ARHGAP15 (Rho GTPase activating protein 15)
- AGTR1 (angiotensin II receptor type 1)
- SHLD2 (shieldin complex subunit 2)
- CCT3 (chaperonin containing TCP1 subunit 3)
- CTTN (cortactin)
- APOE (apolipoprotein E)
- TSPAN4 (tetraspanin 4)
- CAPN2 (calpain 2)
- FER1L4 (fer-1 like family member 4 (pseudogene))
- GINS3 (GINS complex subunit 3)
- SLC45A2 (solute carrier family 45 member 2)
- PSMG1 (proteasome assembly chaperone 1)
- NR2E3 (nuclear receptor subfamily 2 group E member 3)
- FAM149B1 (family with sequence similarity 149 member B1)
- GNPAT (glyceronephosphate O-acyltransferase)
- TIMM9 (translocase of inner mitochondrial membrane 9)
- HLA-DMA (major histocompatibility complex, class II, DM alpha)
- JADE2 (jade family PHD finger 2)
- ACAA2 (acetyl-CoA acyltransferase 2)
- KIF14 (kinesin family member 14)
- ARNT (aryl hydrocarbon receptor nuclear translocator)
- ZYX (zyxin)
- BCAT1 (branched chain amino acid transaminase 1)
- RPS6 (ribosomal protein S6)
- MRPL19 (mitochondrial ribosomal protein L19)
- RAP2C (RAP2C, member of RAS oncogene family)
- RRP8 (ribosomal RNA processing 8)
- ASMT (acetylserotonin O-methyltransferase)
- BCLAF1 (BCL2 associated transcription factor 1)
- ATP6V1D (ATPase H+ transporting V1 subunit D)
- LAMP5 (lysosome associated membrane protein 5)
- BAHCC1 (BAH domain and coiled-coil containing 1)
- AP1M2 (adaptor related protein complex 1 subunit mu 2)
- ATF7IP (activating transcription factor 7 interacting protein)
- GIP (gastric inhibitory polypeptide)

Set: CPC014 MCF7 24H-geldanamycin-10.0
